# CRCGN015_MCF10A_48H:J02

Organism: Homo sapiens
Source: Harmonizome dataset Carcinogenome Chemical Perturbation Carcinogenicity Signatures
Set type: small molecule perturbation
Association: gene-small molecule perturbation associations by differential expression of gene following small molecule perturbation
Measurement: gene expression by L1000 assay

hydrazobenzene 33.99 um perturbation at 48 h in MCF10A (Carcinogenome)

Increased expression (4):
HLA-DRA, SNCA, HLA-DRB1, NOSIP

Decreased expression (2):
PPP2R5E, TM9SF3
